# CPC006 SNUC4 6H-bi 2536-10.0

Organism: Homo sapiens
Source: Enrichr library LINCS L1000 Chem Pert
Set type: genes differentially expressed after treatment with a drug or compound
Resource: https://clue.io/

Up-regulated or higher (82):
- ABCA5 (ATP binding cassette subfamily A member 5)
- ACAA2 (acetyl-CoA acyltransferase 2)
- ADGRL4 (adhesion G protein-coupled receptor L4)
- AHCYL2 (adenosylhomocysteinase like 2)
- AIRIM (AFG2 interacting ribosome maturation factor)
- AKAP13 (A-kinase anchoring protein 13)
- ALAS1 (5'-aminolevulinate synthase 1)
- ANKRA2 (ankyrin repeat family A member 2)
- APBA1 (amyloid beta precursor protein binding family A member 1)
- ARF3 (ARF GTPase 3)
- ARIH1 (ariadne RBR E3 ubiquitin protein ligase 1)
- ATP6V0A1 (ATPase H+ transporting V0 subunit a1)
- ATP6V0E1 (ATPase H+ transporting V0 subunit e1)
- BAP1 (BRCA1 associated deubiquitinase 1)
- BCAR3 (BCAR3 adaptor protein, NSP family member)
- BTG1 (BTG anti-proliferation factor 1)
- C1orf35 (chromosome 1 open reading frame 35)
- C1orf54 (chromosome 1 open reading frame 54)
- C1QA (complement C1q A chain)
- C1QB (complement C1q B chain)
- C2CD2L (C2CD2 like)
- C5 (complement C5)
- CACNA1D (calcium voltage-gated channel subunit alpha1 D)
- CAPN10 (calpain 10)
- CD4 (CD4 molecule)
- CD80 (CD80 molecule)
- CDK8 (cyclin dependent kinase 8)
- CEP104 (centrosomal protein 104)
- CLOCK (clock circadian regulator)
- CTAGE1 (cutaneous T cell lymphoma-associated antigen 1)
- DECR2 (2,4-dienoyl-CoA reductase 2)
- DKFZP434A062 (uncharacterized LOC26102)
- DTNA (dystrobrevin alpha)
- DYRK2 (dual specificity tyrosine phosphorylation regulated kinase 2)
- DYSF (dysferlin)
- EI24 (EI24 autophagy associated transmembrane protein)
- FAH (fumarylacetoacetate hydrolase)
- FBN1 (fibrillin 1)
- FBXO24 (F-box protein 24)
- GALR2 (galanin receptor 2)
- GM2A (ganglioside GM2 activator)
- GOLGA2 (golgin A2)
- GRM8 (glutamate metabotropic receptor 8)
- GZMH (granzyme H)
- H2BC8 (H2B clustered histone 8)
- HAVCR1 (hepatitis A virus cellular receptor 1)
- HSPA1L (heat shock protein family A (Hsp70) member 1 like)
- HTR5A (5-hydroxytryptamine receptor 5A)
- IFT20 (intraflagellar transport 20)
- IGFALS (insulin like growth factor binding protein acid labile subunit)
- IL22RA1 (interleukin 22 receptor subunit alpha 1)
- INPP5D (inositol polyphosphate-5-phosphatase D)
- ITIH3 (inter-alpha-trypsin inhibitor heavy chain 3)
- KDM4A (lysine demethylase 4A)
- KLHL9 (kelch like family member 9)
- LEPR (leptin receptor)
- LIG3 (DNA ligase 3)
- MAP2K2 (mitogen-activated protein kinase kinase 2)
- MEIS3P1 (Meis homeobox 3 pseudogene 1)
- MTMR7 (myotubularin related protein 7)
- NBR1 (NBR1 autophagy cargo receptor)
- NCR3 (natural cytotoxicity triggering receptor 3)
- NEU2 (neuraminidase 2)
- NFIB (nuclear factor I B)
- NFKBIA (NFKB inhibitor alpha)
- NIBAN1 (niban apoptosis regulator 1)
- NOSIP (nitric oxide synthase interacting protein)
- NOTCH1 (notch receptor 1)
- NVL (nuclear VCP like)
- OXSR1 (oxidative stress responsive kinase 1)
- PATJ (PATJ crumbs cell polarity complex component)
- PNMA2 (PNMA family member 2)
- PPIA (peptidylprolyl isomerase A)
- PRPSAP2 (phosphoribosyl pyrophosphate synthetase associated protein 2)
- PTPN6 (protein tyrosine phosphatase non-receptor type 6)
- RAB11FIP2 (RAB11 family interacting protein 2)
- TMEM97 (transmembrane protein 97)
- UTP14A (UTP14A small subunit processome component)
- VAMP2 (vesicle associated membrane protein 2)
- WASHC3 (WASH complex subunit 3)
- XPO7 (exportin 7)
- YME1L1 (YME1 like 1 ATPase)

Down-regulated or lower (77):
RPL39L, USP14, CALR, AHNAK, EPRS1, ARID4B, MST1R, ATP2A3, ATOX1, ASMT, CLTCL1, ALDOA, CABIN1, DSP, ACTL7A, RFX5, ALDH9A1, LCMT2, ADGRE5, DPP6, FOXG1, ARAP2, TIMM9, CCL5, EHMT1,
CRIPT, KDELR2, GATA3, PIP4K2C, IPO9, TSPAN4, BBS4, CLEC1B, PRL, TNK2, ERLIN1, PHKB, FRMPD1, CYLC1, ATP6V1E1, PTBP2, DNAJC16, SOX11, JMJD6, GNAS, ERCC5, RBM23, HOXA11, ELK4, CRYZ,
BRF2, FKBP4, CLN5, ADAMTS7, CDK10, CD24, AMMECR1, DCUN1D4, XYLB, SZRD1, DYRK1B, CHD3, MTCL1, AK2, BATF, ESR1, EBAG9, CDC42EP2, CAPN1, EAF2, DUSP1, BMP1, CNOT6, ASPH, KAZN,
DDIT4, PLEKHH3
